# CB-16-SY72_1uM (part 1 of 2)

Organism: Homo sapiens
Source: Harmonizome dataset NIBR DRUG-seq U2OS MoA Box Gene Expression Profiles
Set type: drug perturbation
Association: gene-drug perturbation associations by differential expression of gene following drug perturbation
Measurement: gene expression by RNA-seq

Dose=1uM, Halofuginone, glutamyl-prolyl-tRNA synthetase inhibitor targeting EPRS1 (Novartis, 456390)

Increased expression (2151):
LPAR6, CD300LB, CD300A, PXDNL, UPP1, SH2D4B, FAM110A, SQSTM1, NR1H4, SLC3A2, CNTNAP5, EIF1, TNFRSF12A, ADGRA1, VGF, TKTL1, IRGM, IL32, STMN4, HLA-A, ATP6V0B, TERT, PTGS2, CSF2RB, SNAPC1,
IGFBP1, CLIC1, SCN4A, EGR4, TMBIM6, APOBEC3B, ARL14EPL, MYH7, CXCL8, ERVW-1, PPIF, DHRS9, EGR2, RAB32, SLC25A21, NEURL3, ENAM, PEA15, KRT18, ATF4, DNAH17, TRIP6, OTOP2, BUD31, SCG2,
NFKBIE, BEX2, CHGA, HLA-B, DDIT3, PHLDA2, GET4, IL1A, SPHK1, TNF, PIM3, PCID2, ARC, PRR20G, NFKBIB, RELB, PLK5, C6orf58, MUC2, RERGL, NFKBIA, ITGAM, ACTN2, DISP3, PHC2,
GALE, CLCNKA, GCNA, INSC, KLRC3, RNF39, HLA-E, TOMM34, NR1D1, RNF10, AUP1, FOSB, ARFGAP1, STX5, ARVCF, CDC42EP1, CXCL3, MAP2K3, BAG1, HDAC5, DNAH3, BEST4, PER1, SNX8, RAMP3,
PNPLA2, NFKB2, IER2, LTA, SMPD3, DNAH10, SLC16A6, GDPD5, TAGLN3, KIFC3, MAPK10, PPP1R15A, CCND2, METTL22, RNF223, USP36, TMEM205, XKR7, CIART, EMP3, AP5Z1, CSRNP1, TRAF4, VSTM1, CSF3,
SLC6A8, MYH6, MAFF, MTMR14, TFE3, VASP, SLC22A1, CD63, GMNN, TSPYL2, ARF4, LSR, ARL14, IL11, MAFG, SERTAD1, ZFAND3, JUN, RNF114, NOL4, IL23A, TCEAL7, MYL12B, DLGAP2, STRN4,
ZNF655, CREB5, GADD45A, CREB3L4, TEF, STK40, CYTH2, TPSB2, CGGBP1, TAX1BP3, VCX2, MYL12A, SRSF3, RNASE7, DNAJB2, CAMKV, PSMB1, RHBDD3, GABARAPL2, SCAF1, ZFAND2A, SCRT1, SRSF7, LRRC37B, SEMA4A,
RNASE1, SLC12A7, CLVS1, LY6K, OPTN, POLR2C, TNFAIP3, BTBD17, ABCC9, PLIN5, BAIAP2, GOLGA7B, CCDC50, EIF5, SYT4, NPPB, UTS2B, CNN1, NTMT1, DAGLB, HCN1, RYR2, YIF1A, CDO1, AVPI1,
ATG101, WBP2, COLEC11, CSNK1D, SLC6A3, TMEM198, NFKB1, KHDRBS3, TRPV3, OVGP1, RNF181, EPHA2, BATF, ATP5PB, TSG101, FRMD6, GPN2, NANS, FSTL4, TRPV2, STX3, AREG, ZNRF4, KRT10, CLDN6,
LGALS3, DCDC2C, SLC25A22, INSL4, YY1AP1, PSMA5, SETX, UBE2D3, MAP1LC3B, FTL, HHATL, HSD17B4, DDAH2, YBX3, TNIP1, KRT7, FRG2, SDC4, RAET1L, CYSTM1, PSME2, TXNL4B, ANO9, SHBG, SYP,
EMC9, PLA2G4C, TSPAN2, MMP19, ATG3, SFPQ, ATG12, BCL2L12, IL6, ATP6V1D, N4BP3, PLEKHM2, YPEL4, FXR2, MED19, MRPL58, POMZP3, PI4K2A, GOSR2, GOLGA2, HGS, MYH2, SF3A1, MS4A4A, RSRC2,
TEX10, HSPB8, SLC20A1, GULP1, FOSL1, LAMB3, PSMD9, TPM2, MTCH2, TMX2, SBNO2, ARRDC4, SPTBN1, TARDBP, SMDT1, RELL2, MUC5AC, PFN1, EIF2B2, SRRT, MEPCE, AEN, CLN6, FOS, SLC39A1,
PPY, NOXO1, ERO1B, WDR45, ALOXE3, MAP1LC3B2, RNASEK, RELT, MCL1, ABCB1, ANKRD54, SLCO1B1, DGUOK, GTF2A2, UNCX, CHGB, TENT5B, CDV3, TPSG1, EMC3, MRPL47, OSER1, RBM39, CSAG3, SYS1,
CD163L1, PIP4P1, CLCN7, SMURF1, TUFT1, ARPC4-TTLL3, VCX, SDSL, SUPT4H1, GLS2, DRD2, SLC9A9, UBALD2, CDKN3, SPON1, PSMD7, TRPM2, ERVK3-1, TBX2, GAL3ST1, NRIP3, SLC25A5, IP6K2, EIF3C, LUC7L,
NDUFA6, COQ9, PTPRN, CLTB, ZNF165, DHRS2, RHOB, EIF3D, RBP5, EGR1, RHBDD2, CRB3, COL12A1, EIF3J, BCL7B, CFAP53, CYLD, RASA4B, NR4A3, PRR14, ATP8B3, B2M, ANKLE2, GPR176, AKIRIN1,
SYNE1, RPS6KB2, ZNF554, SLC5A10, RNMT, ZPR1, AP3B2, TTC9B, FURIN, ZNF410, OSBP2, GRINA, MCFD2, TRA2B, ENO3, ZNF622, ABHD16A, PTP4A2, PACSIN2, GRIK5, NFYC, FXYD2, SAMD4B, PLD6, DRC4,
LHFPL3, ASXL1, SLC35F2, CEMIP, DPF2, DUSP3, SEC14L2, SUPT6H, EPC1, MAX, AIMP2, AP3D1, SERPINA6, BZW2, TRAF1, BUB1B-PAK6, HLA-C, FSTL3, MAFK, LTAP1, YPEL5, BCKDHA, PLK3, ITGA5, SAP30BP,
SLC25A25, RNASEH2A, CLK3, MFGE8, ZFP36, SPNS2, CHKA, LGALS8, GBP5, NSMCE2, COXFA4L3, ZYX, HPS1, CEBPG, PHF24, SUB1, DUSP8, PITHD1, ZFYVE27, BTG3, CYTH4, PI4KA, ZDHHC4, SCYL1, RANGAP1,
COPS3, TNFRSF10B, NUPR1, CTNNAL1, SLC38A1, GSK3A, XAGE5, GRHL1, PHF1, GOLGB1, CNBP, OTUD5, PCMT1, CEP76, COL11A2, ETS1, CFAP69, HUS1, DDX27, SORBS1, MFSD12, PDLIM2, ETV4, GNL1, UBE2A,
LSM1, CIRBP, SERF2, CBARP, TAF4B, HMGCS1, SEC14L5, EHD1, UBQLN1, SLC12A4, BIK, FOXJ2, ACIN1, AKT1S1, CEP95, TMEM14C, CPEB1, SLC30A1, EGFL7, KLF15, PTPMT1, RASSF1, ZBTB17, EIF3M, B4GALT3,
KDM6B, PVR, TCF21, RDH12, UFD1, MUC12, CA2, KLRC2, PER2, ZNF207, MYO5B, GTPBP2, SACK1G, PPP1R11, UBE2E1, UBXN6, PASD1, MRPL21, ABL2, OAZ2, YIPF4, GTPBP1, SAMD4A, CTDSP2, COTL1,
VAV1, CYP1A1, SPAG9, GABARAPL1, CKM, LSMEM1, MTCH1, TXNL1, PIP5K1A, IQGAP2, RALY, NLGN3, CHIC2, DAPK3, SYT5, PITPNB, YIPF6, ARID4B, SARNP, UFM1, TOR1AIP2, MRPL51, FGFR1, LPA, WDR25,
SEC61G, BCR, HRH3, TJAP1, IFRD2, CTNNA1, NAPSA, TFPT, AATF, SEPTIN12, PNO1, IFRD1, ZNF385C, LGMN, SLC25A33, RAB13, BCL3, PIK3IP1, DCUN1D5, E2F4, PDRG1, FAM151B, VMA12, UBXN1, ZNF550,
ADNP2, TPM4, ZMIZ2, NBAS, POLR3C, PTHLH, CA3, PSMB4, GDAP1L1, GPANK1, PUF60, CRABP2, ATP1A4, DDX10, METTL23, UNK, RHBDF1, GLP2R, SRSF10, UBIAD1, CPA2, RBM5, RAB10, GPR3, LACC1,
NAALAD2, SLCO5A1, S100A13, DESI2, YKT6, FAM167A, WDR26, APLF, BRD9, TXNIP, TAF1D, CHMP2B, BUD23, SWI5, EIF5A2, NKIRAS2, BMP2K, SLC9D1, KIAA0753, MAEA, PDE4C, AJUBA, ADAMTS17, SLC9A8, CGRRF1,
GOLT1A, FKBP6, KIAA1191, CD164, UBN1, TMEM151B, NXF1, TMEM190, AHCYL1, RPAIN, KPNA4, DSEL, MAD2L1BP, DR1, CYFIP1, CTSA, TOM1, FAM222A, MAFA, ARL8B, EIF2B5, LPIN2, CAMTA1, STXBP5L, DUSP2,
NISCH, HBP1, RBM4, GPRC5C, GDI1, YIPF3, ERICH1, ATG2A, GCH1, WAC, ESYT1, MICALL2, PPP1R2B, ZNF222, MYSM1, GCAT, LRRC59, HIF1A, FLCN, NTNG2, WDR62, BAZ2A, PATL1, PTPRH, OVCA2,
ZNF697, NDUFB4, BMP2, PARVA, PPP2CB, SNAP29, ZNF669, NID1, ELOC, NFKBIL1, DDX5, TINCR, CCDC174, DAZAP2, CCDC60, WASHC2A, CFAP58, RIOK3, ATG4D, CREBRF, KCNH8, SRSF2, PER3, RPF1, VAPA,
GRSF1, CA8, LCAT, PLGLB2, ADGRG1, ZNF844, NDRG1, PISD, ATAD3B, PAIP2, VIPR1, ADM, RAB5IF, MAOA, BRAF, DSCAM, ZC3H11A, GOLGA4, NUDT16L1, MPV17, ATP6V0C, RNF40, CPEB4, STXBP6, CCDC181,
ZNF582, RP9, DIAPH1, MED13, NOL7, GBA2, RPL19, GPR137B, MBD6, FAM53C, WDR1, ZNF316, CERS6, QSOX1, MED15, B3GNT5, EPCAM, COL28A1, VPS37A, ADPRHL1, LPXN, LBX2, FNTA, BCAS2, SRSF1,
OSGIN1, RAD54L2, IRF1, BIRC3, RAD23A, SLC35G2, PIEZO1, CSRP1, PGRMC1, RGS20, SRP19, MT3, CRY1, MXD1, EFNA1, CD274, NGFR, PTGES3L-AARSD1, BHLHE41, RND1, MANBAL, CLCN6, DPM1, PLAAT1, WDR45B,
NBR1, CRYM, RFK, LIN37, ZNF555, GLIPR1, MRNIP, PRDM11, COX5A, ITPR2, ZNF433, FAM91A1, COX17, RUNDC3A, ZMAT4, SETD5, SLAMF7, VGLL3, DLX4, IRAK2, BRD4, TGIF2, POLR3D, AFTPH, LRWD1,
KPNA1, SIKE1, GDAP1, DELE1, BNIP1, AAGAB, C11orf58, APOBEC3A_B, LETM2, HPX, ATP9B, HSD17B8, PPP2R2D, PTGFR, ATXN7L3, CCNH, MRPL10, TBC1D10A, IGF2BP2, SNRNP27, ADGRE5, DNAJB5, RAB7A, POFUT2, SLC35B1,
NDUFS4, IGF2R, CCNL1, TAF13, OGA, PLCD3, CD83, XDH, RBM8A, ISG20, SLC2A3, SELENOS, TTC21A, CCL20, VSIG2, LRCH2, ABCA13, SRF, SLC25A4, ABHD2, YTHDF1, APBA3, SIK3, ZSWIM8, RIMS2,
HEXB, C12orf42, BCL11B, ALPK3, COX19, NAT9, DNAI1, ECD, THAP1, EXOSC3, BRSK1, VCL, PLEKHM1, DCAF8, UBE2Z, COL5A3, ERCC1, ENTR1, XAGE1A, ETNK1, PRDM16, DNAJA2, SLC44A3, EID2, FN1,
ATF3, STX11, MAP3K9, HOOK2, SAAL1, MAPK8, RAB3IL1, RPL10L, NOP58, DDA1, NEK1, CHMP4B, FRG1, ARG2, PARP6, IL6ST, VPS35L, SIRT7, HBA2, ENSA, BCAS3, SREK1, ZNF280C, CHRNB4, POTEJ,
PANK2, DDX19B, SH3GL1, CDH22, CDC37, CDIP1, PPFIBP2, ING1, PARD3, AMHR2, AAMDC, NSMF, MAST2, UNC13D, SYN1, SERINC3, PSCA, TNFRSF9, CSF1, HACD1, FBXO38, AGO1, VEGFA, KIF5B, LNX1,
VPS11, RBX1, CDPF1, NR4A1, ZNF267, UBE2D2, TLK2, ETF1, GORAB, MUS81, SAT2, ZC3H12A, CPNE4, IFT57, IL6R, CLK4, MPZL3, CTDSP1, ASB1, CHORDC1, PPP1R2, CD22, RNF103, PDE2A, AGFG1,
B3GALNT2, RAB5A, FNIP1, ARHGAP40, TAF9, TRNP1, CYCS, LDLR, FBXO28, ABTB2, CT45A10, EML2, GABBR1, ATP6V0A2, SLC31A2, UBALD1, UBE2Q1, PCGF1, TMEM86A, RNF167, PTS, COQ10B, SLC39A9, RRP12, PSMD6,
PSMD4, INTS6, PNRC1, REL, UBE2D1, CDC14A, IDH3B, AFF4, CHRNB1, TOMM20, TMEM167B, NFAT5, SNX16, COL17A1, BZW1, MAP7D1, SELENOW, CALN1, EIF3K, EZR, RSPH1, ASNS, ACTR1B, HAUS2, EIF1B,
ODR4, ATP6V1E1, MIOS, GTF2H1, ARID3B, PATJ, BET1, PRRC2A, PICK1, ZNF10, STK17A, KBTBD2, SARM1, PDCD6IP, MIER2, PIGBOS1, KAT5, RRAGC, SLC5A6, TP53INP2, KDM4C, FLNC, TMEM161B, SPTLC1, ARMCX1,
GPR137, THUMPD2, SUPV3L1, RNF115, SYNGR2, YTHDC1, MLF1, TGM4, PMAIP1, AQP3, MCTS1, CEBPB, VCPKMT, EEF1B2, WTIP, HLA-G, DXO, MMADHC, CYP2U1, ATP6V1G1, RFPL4A, ICAM1, FLNB, PRPF3, RMC1,
NUP188, NEK10, INO80, PBDC1, SPAG1, EPAS1, FGF1, RPS27A, POM121, PAWR, HNRNPC, TNFAIP1, TCN2, WWP2, TMEM225B, ZFHX2, PCED1A, RPAP3, KIAA1671, NATD1, ABCF1, ZNF547, VXN, LAMTOR5, USP32,
SKP1, ZC3H15, RRP9, SH3GL2, SF3B6, DCP1A, MIGA2, AP2A2, MBIP, CCNT2, EMC8, ZBTB38, PHKG2, WASHC1, VAMP7, PSMD14, LIN28A, RSL24D1, ZNF460, BBS12, ARL16, ZNF569, HSPA9, PRXL2C, CAPN10,
ACADVL, SUCLG1, PPP1R12C, PRPF38B, SPRED3, BAIAP2L1, KDM7A, ARMH3, SF1, LMAN2L, TCERG1L, PIAS3, HDAC9, PARL, ZNF335, NR1D2, NLRP4, MRPS15, COPS4, NPIPB5, ARL5B, MEIG1, ESRRB, AASS, ELOVL7,
ATN1, TIMM23B, NOC3L, RFPL4AL1, SYNGAP1, NOTCH2, CABP1, RRAD, CERS2, CCNB1IP1, TRIM8, PQBP1, CLSTN1, IP6K1, RBM15B, DNAJB11, IKBKE, CRISPLD2, KAT7, KCMF1, PAGE2B, BAZ1A, GNG12, HMOX1, GPR146,
MOB2, YARS2, NDUFB8, FAM221A, SRP54, BIRC2, PINLYP, CPLX1, DLGAP4, PRKAB2, MSRB3, CES2, WHAMM, BOD1, SYF2, HEY1, TMEM200A, BRD2, ACTC1, PPP6R2, C16orf46, CARD10, TRPM7, KLHL15, UNKL,
HSPBAP1, ZSWIM4, TIPRL, EGLN2, NANOS3, SLIT2, GSG1L, GMFG, OXSR1, TM7SF2, CDK16, YME1L1, CBLL1, TADA3, INO80D, CNOT11, XRRA1, ANXA3, BTBD1, SBDS, MAP3K14, ZNF442, KDM5C, IPMK, CPNE9,
SAV1, PPP2CA, RFWD3, ACER3, EXT1, HID1, RALA, SLC7A6OS, TRA2A, ARL9, HPS5, FUBP1, PPP1R35, SERINC1, GLRX2, VRK2, SDE2, IRF2BP2, MIMS1, RANBP9, DDX43, RASGRF1, LPGAT1, RANBP10, GP6,
SPX, DHX9, SMARCD2, TAF2, CELF1, ZNF787, COBLL1, PHLDB3, FKBP3, FLII, TBC1D22B, ANKHD1-EIF4EBP3, IL31RA, CDKN2AIP, ATP6V1B2, TOX4, NCOR1, ARHGAP26, ILKAP, CAMK1G, CEP135, WSB1, CDK7, ABI2, CTSS,
CWC25, FGF8, CRY2, HSPA14, SMC4, UTP3, C8orf88, ARPC2, NKAIN4, YAF2, NUP58, CIAO2B, SP140, UBR5, PYROXD1, KANSL1, BDP1, SCIN, PIBF1, KDM6A, NDFIP2, NAA50, AACS, NAGS, TCEA3,
SLC30A7, KRT80, TPX2, PCSK5, HAP1, ARF6, CSNK2A2, TMEM151A, FERMT2, RSPRY1, CSGALNACT2, TEPSIN, HCFC2, HPS4, PGF, FSD1L, NPIPB7, CCDC169, IL4I1, MED13L, DPH3, CRTAC1, ZNF274, TYRO3, EFNA3,
ZNF420, STRIP1, CTSE, CACNA1G, SNX1, CNOT3, SCAMP3, NPC1, ZER1, FER, TTC27, PRKAA2, GALR2, CAPZB, MTMR10, EFL1, ZNF568, HIKESHI, DCAF10, GAA, ETV7, HLA-F, ZFYVE1, TAFA5, ZBTB21,
GPN1, PCNP, C8orf76, EP300, PPIH, COPS5, GTF2F2, NKAPD1, TPP2, PRKAB1, CEP63, TERF2IP, PILRA, EAF1, ARPC5L, SIRT1, FAM241A, TMEM18, TRIM47, BEST3, DNAL4, PARP8, PHF21B, MYC, STYXL1,
CELSR3, ARIH1, PKN2, ZKSCAN1, NFYB, KLF10, XPA, CGB2, ACKR4, ZNF34, KIF13B, ARMCX5, GPR108, TMEM208, MITD1, SNAPC4, SPRED1, ZNF829, FAM117A, ANKRD1, RBPMS, OSBPL2, ZNF383, HSF2, TRIP4,
FBRS, SNF8, SRP72, DHX34, TIPARP, ASB7, PSEN1, MID2, DORIP1, PRKCZ, RORA, CCL4L2, ABAT, PTBP1, SCAF8, ACAP1, THAP9, TIGD6, FAM120AOS, PGGT1B, KIF27, ETV5, KDSR, NECAP2, ADAP1,
RNF11, ZNF480, DYNC2H1, WASL, CEP112, ZP3, ODF2, NPIPB6, APBB3, WIZ, SEPSECS, PANX1, SLC41A2, THOC1, AMFR, FAT3, SPNS1, RAD18, M6PR, STAG3, HMGXB3, DRG2, KYAT3, SAMD8, DOT1L,
TFG, MRPS30, ARHGEF12, MEF2D, LOC102724023, CRYBG2, MARK4, ASMTL, CHMP1B, TRIO, ZNF644, SYNJ1, CACNA2D1, OTUD7B, OSCP1, DHX37, TEAD4, EEA1, CEP83, DENND5A, TRMT11, LZTS3, SLU7, SRPX2, BLZF1,
PTGS1, ITSN1, NEK9, PPP2R3C, ULBP2, NECTIN4, PLAGL1, ZNF44, IKZF4, BNIP3, SDCBP2, GTF3A, JMJD1C, LRRC49, GLB1L3, GPATCH8, MRPS18C, SHC2, XRCC4, ARHGEF2, ZNF846, C19orf47, RSRP1, EN2, TDRP,
MYEF2, GOSR1, TM2D1, IFNGR2, CSRP2, PDP2, GPHRA, IMPA1, MPP3, LGALSL, NOL6, ACHE, COQ5, MEIS3, PSMB2, PAGE2, MECP2, FAM32A, PIGG, MIB1, B4GALT4, KDM5A, DNAJC21, MTRF1L, SLC66A1,
RERG, NAT8, NOL10, PIGH, FAM204A, RHBDF2, SCAMP2, UBE2J2, PRKRA, SMAP1, SUGT1, TATDN2, MPP2, TIMM44, TRAF3, BCL10, NUP35, SNAI1, AP1G1, CWC22, LZTFL1, COA6, VDAC2, PAPOLA, ZKSCAN5,
PTPN1, SLC37A1, C2CD2L, NGDN, POC5, ACAP3, CT45A8, HEXA, MAGEB2, IGSF11, RFNG, BTF3L4, GABARAP, QSOX2, PLEC, TIMM9, NDUFAF5, SENP2, MBD1, NOM1, ATG14, LHFPL6, XRN1, TRIML2, SETD9,
SDHD, GPBP1, POMP, PLRG1, ALG13, PEX19, EIF2S1, KLF11, ARMCX5-GPRASP2, GYG1, UBAP2, DIO2, EIF4A3, CLIP4, ZNF221, CTNS, SLC30A3, AFDN, SPTAN1, ELL, CCDC97, WDR47, SUCO, ACOT9, DERPC,
DIS3, PSPC1, SF3B1, TMEM184A, DDX39A, MITF, LRCH4, PSME4, ZNF496, FRG2C, FIP1L1, SAP18, TIAL1, TACO1, PTPRM, CLU, ANKRD42, NDUFAF2, TTLL3, MMP28, UBTD1, ZBTB10, ZBTB48, EPN2, DNAL1,
HNRNPH3, VAMP2, FAHD2B, SLC25A17, EXOSC1, CCNDBP1, ASAP1, UHMK1, GNGT1, SUDS3, ZNF212, SEC11C, DMWD, C19orf25, MAU2, ARFIP2, BRPF3, PRH1, SEC24A, ARL8A, AXL, AKAP8L, ALG5, RALGAPA1, TIMM23,
TGDS, MOB1B, PPIL4, SLC35A2, MAGEA12, CCDC32, MYLIP, NGF, S1PR2, MIER1, GTF2H2, ATP6V1H, NRBP1, MARK2, KIRREL1, FBXO33, ZNF609, DVL3, YTHDC2, LNX2, VPS8, LTB, RPL26L1, REXO1, KCTD2,
FAM107B, TSC22D1, GGN, NDST2, RHOV, ANAPC10, MAPK8IP2, KIAA1586, ARHGAP23, RPP38, DNAJC2, RPAP2, PLIN2, RNF19B, BOD1L1, CPT1A, MAL2, SMNDC1, ZFAND5, TET3, PPP1R14C, GALNS, EFHC1, EIF2AK3, MSRB2,
DGKI, DUSP12, ZBTB11, LAMA2, ZCCHC7, MTRR, COPE, FMN1, GNL2, C1orf50, RBKS, FBXO7, CHST8, TBCE, AMOTL2, C6orf62, KIN, LRRC75A, HOMER1, NIPAL1, ZNF219, NME7, STK16, C22orf23, TRIM37,
NPTN, TPPP3, AGPAT1, GMPR, TCF12, ZCCHC8, NOTCH2NLC, TSC22D4, KLF2, LINC02210-CRHR1, ZNF800, PHIP, RARG, KPNA2, TESK2, ATP2A1, TMEM131, UAP1L1, COL26A1, RAB9A, ENDOV, MFSD1, ZNF276, PDPR, LANCL2,
RPGR, BROX, RGPD5, AP2B1, TAPBP, COMMD10, ZNF701, COLQ, FRA10AC1, KDM4B, BTAF1, HMGCL, SEC23B, SH2D3A, FAM3C, FOXJ3, ZDHHC2, RFXANK, RBM27, LSM12, MED21, TNKS, SAE1, SERPINE1, ZNF670,
CCNB3, DOLPP1, GPCPD1, GHITM, HELQ, PARP11, ANKRA2, PPP1R16A, SGPP1, GDNF, GSPT1, TMEM150A, MON2, TRMT44, CCDC157, CCDC91, CCNJ, MIER3, ADAMTS16, SYT14, CCNYL1, SYNE4, ARHGDIA, NPIPA2, ZNF226,
ATXN2L, WDR35, MPC2, KANSL3, CXCL2, GOLGA8B, RICTOR, NFE2L2, MPC1, LBR, COXFA4, TERF1, DDX52, RIMKLB, TAF1A, CYP20A1, ZNF140, ELOVL4, RNF7, PRDM4, PRKAR1A, ZBTB40, VMA21, BDKRB1, NFATC2,
PLXNA3, TBC1D12, ARFGEF2, FGF13, MARK3, MTHFR, ATG5, SFTPA2, PPP2R5B, BBS7, RGL2, SLC9A7, HMG20A, BECN1, MAGI3, ERC2, C1orf162, CLASRP, CRKL, UTRN, SULT1A4, NOTCH1, TRAPPC6B, ATF6, PDAP1,
MAP3K13, TTC19, UBE2B, IMMP1L, IFT46, HDIP1, GPNMB, CARD18, EMC6, BAMBI, PACSIN1, SLC9A1, BAK1, RDH11, SLC26A11, RTKN2, VWF, FAF2, TUT7, DRC10, ARHGAP27, PEX5, AZIN2, TNFAIP2, DCAF7,
PSMG2, RMP64, COQ6, NCDN, YTHDF2, DIAPH3, BCL9L, CLDN1, CHMP4C, FBXW8, MPZ, KDM5B, PTTG1IP, OSBP, KLF7, NFKBIZ, SLC2A6, RRAS2, SLFN12, UBXN4, RELL1, FAM76B, CFAP20, PPID, SCAF4,
CLEC1B, AGO3, WDR73, DLG5, SYTL5, FGFRL1, CRAMP1, CCNL2, TAOK1, IFI30, DUT-AS1, YRDC, SEMA6B, RNF217, INPP1, PPP6R1, MSANTD3, EEF1E1, FRMD4A, SLC7A6, NOAZFP, KMT2D, ZNF57, ZNF689, FCHSD1,
MAP3K7, SCRN1, MKRN3, TP53BP1, PRKG1, ERFE, NSUN6, CD82, POLG2, KIF24, SHLD3, TP53RK, SLC2A8, PIGT, RNF5, TBCEL, ATAD2B, ANXA5, VCPIP1, ST7L, ZNF227, POPDC2, CCDC57, TSC22D2, C6orf89,
DNAJB6, ERRFI1, ABI1, YJU2, GDF7, SMIM14, RABGAP1L, RALB, CREBBP, WDPCP, TMEM138, XPO6, CC2D1B, BRINP1, LAMTOR3, SRSF11, NGLY1, SUPT7L, CREG1, HPCAL1, NUDCD1, MRPL32, TULP3, TLR6, NAA16,
SLC41A1, OCIAD1, SLC16A9, PPARGC1A, ATXN2, PIN4, DMTF1, IL4R, FAM133B, MAGEA1, ABL1, WWC1, BTRC, CYTH1, KCNB2, ADIPOR1, ZBED8L, ZNF12, TMEM47, ASAP2, KIAA0408, PGAP1, SCN11A, TMEM59, UBE2E2,
RUNDC1, FRYL, DYNLL2, NUMB, RBCK1, NLRP11, NASP, MCCC2, SH2D3C, CCDC88A, RNLS, CNNM2, CNOT12, METAP2, PLAA, HOXA5, NSUN3, ZCCHC14, TMC7, UTP14C, ARID5B, SELENOO, RTN2, IPPK, KCTD5,
RSF1, NCOA3, SOD2, SESN3, FBXO8, RCHY1, POLDIP2, PTCD3, RAPH1, AGPAT5, FYRD1, SH3BGRL2, PABPC1, METTL2B, APOE, FDX2, KLHL24, MCTP1, GCNT2, UST, CDC23, HAS3, PLEKHB2, CENPW, HMMR,
CCDC90B, RXRB, PRMT3, XBP1, CHMP2A, TMEM42, FGF12, SELENOM, CDKL3, METTL2A, APH1A, ARID3A, TFPI, TMEM132A, ZBTB43, ZEB1, CHD4, EXOC7, ZMYM4, KRABD3, PAPOLG, RABEP1, CACUL1, SYNJ2, KLHL36

Link: https://pubchem.ncbi.nlm.nih.gov/compound/456390
